FIGLA
Homo sapiens, Harmonizome dataset CM4AI KOLF21J CRISPRi Gene Perturbation Atlas

Set type: gene perturbation
Association: gene-gene perturbation associations by differential expression of gene A following perturbation of gene B
Measurement: gene expression by RNA-seq

Increased expression (221):
NT5C1B, AVPR1A, SLC30A4, IGFL3, CELF6, MYZAP, ADRB1, IRF4, IRGM, CXCL2, PRDM7, MS4A4A, SCG2, ATP1A4, GPR12, ARHGAP42, C2orf66, GUCY1A1, PHF24, PARP10, CD300LB, TYRP1, GJB3, UCN, VTN,
NDST4, OR1A1, PGAM4, TMCO2, TREM2, RFESD, USP26, SLC26A9, GRIA2, EBI3, EDDM3A, SMIM5, UMODL1, FMO2, NPIPA3, NPIPA8, TMCO5A, HES2, GNAT1, TNFRSF4, ECHDC1, DIRAS2, TCAF2, OR2W3, GFI1,
ANKRD34A, C11orf87, BIRC3, TRPV6, ADAMTSL5, SGCB, DRC5, TRAPPC3L, ADGRG3, SMLR1, LY6H, UGT2B7, OR8G5, TBX10, ZNF705D, ZNF726, OTOS, H3-5, CIMIP7, CALHM4, SEPTIN12, DNAAF6, CFAP97D1, VEGFD, DEPP1,
HTD2, GATA1, FMR1NB, IL1R2, PCDHB11, MTNR1B, KLHL31, IZUMO4, OR2A1, FFAR3, SLC22A16, EQTN, MAGEB1, SNX20, ITK, VCX3A, MYOC, SLC9A3, ZCCHC13, TLR6, SNRK, HAPLN2, THPO, SLC6A3, FCGR3A,
GBA3, VWA3B, VWA7, ISL2, IL19, IL1A, SLC22A24, THBD, PLA1A, KLK15, TRIM50, CBX8, COL6A5, HGFAC, PALMD, MR1, GCOM1, RNASE11, WFDC1, WFDC8, PLET1, FBXO40, EGR4, DLX3, CTSO,
NCR3, LHX2, MMS19, RIPK3, CLEC18B, TMEM255A, RIIAD1, SYNGR4, CDH17, ASTL, FSHR, SAMD9, CRYBA1, CPA1, PTHLH, NKX6-1, GSTA2, B4GALNT2, HDAC6, ZC2HC1B, GRAP2, PTCRA, OR14A16, POU3F2, TECRL,
CARD6, PRRX2, ACKR3, PRR15L, GRAPL, LRRC31, FCAR, CD33, MNX1, LKAAEAR1, ICAM4, LPO, DNAH8, SLX1B, EIF3A, A1CF, ALOX5AP, KRT15, FEZF2, SPATS2L, RORC, CMTM5, TSPAN32, CSF3R, SLFN12L,
CALML6, MAPRE1, FASTKD3, P2RY8, CFP, SPINK5, GSG1, TMEM229B, RNASEL, KLK14, PNPLA8, IMPG2, CETN2, WHR1, C15orf40, ELOVL6, RPL11, FZD1, COPG2, RUSC1, BAG5, NECTIN4, APP-DT, UNC93B1, AFF1,
OTULIN, WDFY3, LASP1NB, OCLN, SPMIP6, GARIN1B, STN1, TRAIP, RUFY1, CASR, OTULINL, STAT5A, RAB33A, GNGT1, PHF21A, IQGAP1, HSP90B1, SESN2, WDR70, MEAF6, DNMT1

Decreased expression (88):
- RASD1 (ras related dexamethasone induced 1)
- ZNF441 (zinc finger protein 441)
- RUMY3 (RUMY family member 3)
- SDR42E2 (short chain dehydrogenase/reductase family 42E, member 2)
- KISS1R (KISS1 receptor)
- UNC45B (unc-45 myosin chaperone B)
- CBLIF (cobalamin binding intrinsic factor)
- H3C2 (H3 clustered histone 2)
- BIN2 (bridging integrator 2)
- CACNA2D4 (calcium voltage-gated channel auxiliary subunit alpha2delta 4)
- SOCS4 (suppressor of cytokine signaling 4)
- EIF3L (eukaryotic translation initiation factor 3 subunit L)
- DIPK2A (divergent protein kinase domain 2A)
- HRG (histidine rich glycoprotein)
- PROZ (protein Z, vitamin K dependent plasma glycoprotein)
- GABRA4 (gamma-aminobutyric acid type A receptor subunit alpha4)
- HCRTR2 (hypocretin receptor 2)
- KRT86 (keratin 86)
- GPR22 (G protein-coupled receptor 22)
- SLC39A4 (solute carrier family 39 member 4)
- MMP3 (matrix metallopeptidase 3)
- GPER1 (G protein-coupled estrogen receptor 1)
- STRC (stereocilin)
- BLNK (B cell linker)
- MINDY4B (MINDY family member 4B)
- FOXD1 (forkhead box D1)
- RAD54L (RAD54 like)
- MCM3 (minichromosome maintenance complex component 3)
- TUBA4B (tubulin alpha 4b)
- GJA5 (gap junction protein alpha 5)
- TMPRSS7 (transmembrane serine protease 7)
- CPHXL (cytoplasmic polyadenylated homeobox like)
- CPNE2 (copine 2)
- PPBP (pro-platelet basic protein)
- CCM2 (CCM2 scaffold protein)
- HMGCLL1 (3-hydroxy-3-methylglutaryl-CoA lyase like 1)
- ZNF629 (zinc finger protein 629)
- KCNE4 (potassium voltage-gated channel subfamily E regulatory subunit 4)
- RHOA (ras homolog family member A)
- SLC43A3 (solute carrier family 43 member 3)
- ZNF530 (zinc finger protein 530)
- EPCAM (epithelial cell adhesion molecule)
- GET4 (guided entry of tail-anchored proteins factor 4)
- EIF3K (eukaryotic translation initiation factor 3 subunit K)
- CEACAM19 (CEA cell adhesion molecule 19)
- AEBP2 (AE binding protein 2)
- NISCH (nischarin)
- ZWINT (ZW10 interacting kinetochore protein)
- ILRUN (inflammation and lipid regulator with UBA-like and NBR1-like domains)
- GARIN2 (golgi associated RAB2 interactor family member 2)
- PCDHB3 (protocadherin beta 3)
- PFKFB4 (6-phosphofructo-2-kinase/fructose-2,6-biphosphatase 4)
- DDI2 (DDI proteasomal shuttling factor 2)
- DCTN2 (dynactin subunit 2)
- MGAT4A (alpha-1,3-mannosyl-glycoprotein 4-beta-N-acetylglucosaminyltransferase A)
- VPS18 (VPS18 core subunit of CORVET and HOPS complexes)
- PHYHIPL (phytanoyl-CoA 2-hydroxylase interacting protein like)
- ACTA2 (actin alpha 2, smooth muscle)
- OR1F1 (olfactory receptor family 1 subfamily F member 1)
- RTN2 (reticulon 2)
- SH3GL1 (SH3 domain containing GRB2 like 1, endophilin A2)
- USP14 (ubiquitin specific peptidase 14)
- SETDB2 (SET domain bifurcated histone lysine methyltransferase 2)
- CTCF (CCCTC-binding factor)
- CTDNEP1 (CTD nuclear envelope phosphatase 1)
- EIF4A1 (eukaryotic translation initiation factor 4A1)
- AP1G2 (adaptor related protein complex 1 subunit gamma 2)
- MFHAS1 (multifunctional ROCO family signaling regulator 1)
- CHADL (chondroadherin like)
- PSMA6 (proteasome 20S subunit alpha 6)
- PTPRR (protein tyrosine phosphatase receptor type R)
- H2AZ2 (H2A.Z variant histone 2)
- AGRN (agrin)
- CACUL1 (CDK2 associated cullin domain 1)
- IPO13 (importin 13)
- FUZ (fuzzy planar cell polarity protein)
- FBXO24 (F-box protein 24)
- OLFM2 (olfactomedin 2)
- RRAS (RAS related)
- TXNDC16 (thioredoxin domain containing 16)
- AGFG1 (ArfGAP with FG repeats 1)
- WDR93 (WD repeat domain 93)
- ITGAL (integrin subunit alpha L)
- CDC25C (cell division cycle 25C)
- PCGF2 (polycomb group ring finger 2)
- MORF4L1 (mortality factor 4 like 1)
- LDLRAP1 (low density lipoprotein receptor adaptor protein 1)
- FXN (frataxin)
